0316684-0000-7093
Homo sapiens, Harmonizome dataset CMAP Signatures of Differentially Expressed Genes for Small Molecules

Set type: small molecule perturbation
Association: gene-small molecule associations by differential expression of gene following small molecule perturbation
Measurement: gene expression by microarray

Increased expression (100):
PDGFB, F3, BCL2L11, CCDC9, USF2, GRK3, SF3A2, MAGOH2P, RGS10, MACO1, CA12, FZR1, TDRD3, TRAF4, EPM2A, HSPG2, ZNF205, ZNF821, HFE, CEP290, BTN2A1, OPA3, ADM, OAS3, IL6ST,
PARPBP, SRPRA, DOCK4, POLH, NR3C1, SAT1, FAM171A1, SUGP2, LMF2, ZBTB43, PCDH7, EEF1D, BMP2K, ZFAND6, TBC1D22A, HLA-E, RASSF1, ZNF573, HPS1, WDR4, PI4KB, NKIRAS2, KAZALD1, TRABD, PSEN2,
SS18, CDK3, SHARPIN, TMOD1, PCDHB8, RBM3, ARMCX4, SIGLEC7, SMC1A, RECQL4, ZDHHC11, MERTK, RNASEL, MRNIP, WHRN, TNFRSF10B, LOC157562, PGAP1, STAG3, CDYL, NOTCH2, MTARC2, ZHX3, GDPD5, PIDD1,
CNNM2, KCNJ3, RPS28, PIGC, CSTA, ANKRD12, SLC39A9, PLEKHM1, STK38L, TUBA3C, NUDT13, DYRK3, APLP1, NEAT1, PRMT2, EPHA3, SYBU, DND1, ZNF518A, PGR, MAPK7, TRIM3, ZNF446, SETD1B, ADAP1

Decreased expression (99):
- NR1D2 (nuclear receptor subfamily 1 group D member 2)
- ZNF8 (zinc finger protein 8)
- GALNT14 (polypeptide N-acetylgalactosaminyltransferase 14)
- CCDC57 (coiled-coil domain containing 57)
- MPDU1 (mannose-P-dolichol utilization defect 1)
- H2AC14 (H2A clustered histone 14)
- NT5DC3 (5'-nucleotidase domain containing 3)
- CEP85 (centrosomal protein 85)
- NT5C (5', 3'-nucleotidase, cytosolic)
- TIMM9 (translocase of inner mitochondrial membrane 9)
- MLF2 (myeloid leukemia factor 2)
- DNAL4 (dynein axonemal light chain 4)
- PGAP6 (post-GPI attachment to proteins 6)
- TNS3 (tensin 3)
- FBXO22 (F-box protein 22)
- MAD1L1 (mitotic arrest deficient 1 like 1)
- TIMM50 (translocase of inner mitochondrial membrane 50)
- RASA2 (RAS p21 protein activator 2)
- NUTF2 (nuclear transport factor 2)
- LOC100287590
- HLA-J (major histocompatibility complex, class I, J (pseudogene))
- OTUB2 (OTU deubiquitinase, ubiquitin aldehyde binding 2)
- SLC35C1 (solute carrier family 35 member C1)
- ASAP1-IT1 (ASAP1 intronic transcript 1)
- B3GNT4 (UDP-GlcNAc:betaGal beta-1,3-N-acetylglucosaminyltransferase 4)
- SNHG3 (small nucleolar RNA host gene 3)
- INF2 (inverted formin 2)
- UBIAD1 (UbiA prenyltransferase domain containing 1)
- NKRF (NFKB repressing factor)
- KRT13 (keratin 13)
- EGR3 (early growth response 3)
- MAN2C1 (mannosidase alpha class 2C member 1)
- CAPG (capping actin protein, gelsolin like)
- XYLT2 (xylosyltransferase 2)
- TET3 (tet methylcytosine dioxygenase 3)
- PFKFB3 (6-phosphofructo-2-kinase/fructose-2,6-biphosphatase 3)
- LLGL2 (LLGL scribble cell polarity complex component 2)
- SMG1 (SMG1 nonsense mediated mRNA decay associated PI3K related kinase)
- MTERF1 (mitochondrial transcription termination factor 1)
- TBC1D17 (TBC1 domain family member 17)
- NUDT18 (nudix hydrolase 18)
- KCNMB3 (potassium calcium-activated channel subfamily M regulatory beta subunit 3)
- RAB3A (RAB3A, member RAS oncogene family)
- FABP5 (fatty acid binding protein 5)
- ITGA2 (integrin subunit alpha 2)
- TMEM115 (transmembrane protein 115)
- SRPX (sushi repeat containing protein X-linked)
- ZNF34 (zinc finger protein 34)
- FOXC1 (forkhead box C1)
- DUSP13B (dual specificity phosphatase 13B)
- BIK (BCL2 interacting killer)
- RASGRP1 (RAS guanyl releasing protein 1)
- SH2D4A (SH2 domain containing 4A)
- NAV2 (neuron navigator 2)
- PIM2 (Pim-2 proto-oncogene, serine/threonine kinase)
- ENTPD7 (ectonucleoside triphosphate diphosphohydrolase 7)
- GMPPA (GDP-mannose pyrophosphorylase A)
- EXOC5 (exocyst complex component 5)
- IREB2 (iron responsive element binding protein 2)
- CAMTA1 (calmodulin binding transcription activator 1)
- CHMP6 (charged multivesicular body protein 6)
- CHAC1 (ChaC glutathione specific gamma-glutamylcyclotransferase 1)
- TCTA (T cell leukemia translocation altered)
- SMUG1 (single-strand-selective monofunctional uracil-DNA glycosylase 1)
- FOSL1 (FOS like 1, AP-1 transcription factor subunit)
- OLFML3 (olfactomedin like 3)
- PSMC3 (proteasome 26S subunit, ATPase 3)
- ALG12 (ALG12 alpha-1,6-mannosyltransferase)
- MAP3K20 (mitogen-activated protein kinase kinase kinase 20)
- MAGI1 (membrane associated guanylate kinase, WW and PDZ domain containing 1)
- NEK11 (NIMA related kinase 11)
- P3H1 (prolyl 3-hydroxylase 1)
- CNKSR1 (connector enhancer of kinase suppressor of Ras 1)
- METTL25B (methyltransferase like 25B)
- UBXN6 (UBX domain protein 6)
- FOLR1 (folate receptor alpha)
- SGTA (small glutamine rich tetratricopeptide repeat co-chaperone alpha)
- ARMC7 (armadillo repeat containing 7)
- EIF2S3 (eukaryotic translation initiation factor 2 subunit gamma)
- URM1 (ubiquitin related modifier 1)
- CCNL2 (cyclin L2)
- FSTL3 (follistatin like 3)
- CWF19L1 (CWF19 like cell cycle control factor 1)
- PRMT7 (protein arginine methyltransferase 7)
- YIF1B (Yip1 interacting factor homolog B, membrane trafficking protein)
- ZNF276 (zinc finger protein 276)
- CRYZ (crystallin zeta)
- ZNF331 (zinc finger protein 331)
- LOC202181
- PIGL (phosphatidylinositol glycan anchor biosynthesis class L)
- CORO1A (coronin 1A)
- ZBTB6 (zinc finger and BTB domain containing 6)
- SMPDL3B (sphingomyelin phosphodiesterase acid like 3B)
- DUSP4 (dual specificity phosphatase 4)
- ZNF141 (zinc finger protein 141)
- TAP1 (transporter 1, ATP binding cassette subfamily B member)
- EPHA2 (EPH receptor A2)
- ASCC2 (activating signal cointegrator 1 complex subunit 2)
- SYTL2 (synaptotagmin like 2)
